Organism: Homo sapiens
Source: Enrichr library LINCS L1000 Chem Pert
Set type: genes differentially expressed after treatment with a drug or compound
Resource: https://clue.io/

Up-regulated or higher (103):
ABI2, ACOX3, ADSL, AICDA, AKIRIN2-AS1, AKR1B1, ANKRD10, AOX1, APRT, ARHGAP35, ART1, ASGR1, ASMT, ATXN1, BABAM2, BCKDK, BCL10, BHLHE40, BLOC1S1, CA6, CAPN10, CCDC91, CCNA2, CCND3, CD163,
CD80, CDC42, CEND1, COL2A1, CSNK2A1, CTC1, CYP2A7, DAP, DNAH3, DOCK10, DPT, DSP, DTNB, DYNC1LI2, EDEM3, EFCAB11, EGLN1, EHD2, EIF1AX, ELAC1, ELAVL4, ELK4, EPAS1, FBXL6, FMO2,
FUBP1, GAPDH, GINS2, GPER1, GPRASP3, GULP1, GYS1, H2AZ2, HESX1, HNRNPH2, HNRNPH3, ING1, KCNK1, KLHL27, KPNA2, LINC00588, LSM14A, MACF1, MAPKAPK2, MFNG, MOG, MYC, NMT1, NOTCH1, NPR2,
NPRL3, NR0B1, NR0B2, NUP93, OR10J1, OXA1L, P2RY13, PPFIBP2, PPIA, PTGES, PTMA, PTPN14, RECK, REX1BD, RHOA, SLC35A1, SPDL1, SYT12, TBC1D1, TIMM9, TMEM97, TRAPPC3, TRIM13, TUBB6, TWF2,
XRCC4, ZNF821, ZNF862

Down-regulated or lower (54):
- ACAA2 (acetyl-CoA acyltransferase 2)
- ACHE (acetylcholinesterase (Yt blood group))
- ACTL7A (actin like 7A)
- ANXA2P3 (annexin A2 pseudogene 3)
- ARIH2 (ariadne RBR E3 ubiquitin protein ligase 2)
- BAG4 (BAG cochaperone 4)
- CACNA1I (calcium voltage-gated channel subunit alpha1 I)
- CALU (calumenin)
- CBLL1 (Cbl proto-oncogene like 1)
- CFLAR (CASP8 and FADD like apoptosis regulator)
- CHIC2 (cysteine rich hydrophobic domain 2)
- CHL1 (cell adhesion molecule L1 like)
- CHRNA5 (cholinergic receptor nicotinic alpha 5 subunit)
- COPS8 (COP9 signalosome subunit 8)
- COPZ1 (coat protein complex I subunit zeta 1)
- CTNNA1 (catenin alpha 1)
- DICER1 (dicer 1, ribonuclease III)
- DLK2 (delta like non-canonical Notch ligand 2)
- DMP1 (dentin matrix acidic phosphoprotein 1)
- DNM3 (dynamin 3)
- ELF5 (E74 like ETS transcription factor 5)
- FGFR1 (fibroblast growth factor receptor 1)
- GABRR2 (gamma-aminobutyric acid type A receptor subunit rho2)
- GFRA3 (GDNF family receptor alpha 3)
- GNPDA1 (glucosamine-6-phosphate deaminase 1)
- GRB10 (growth factor receptor bound protein 10)
- HCN2 (hyperpolarization activated cyclic nucleotide gated potassium and sodium channel 2)
- HDGFL3 (HDGF like 3)
- HS3ST1 (heparan sulfate-glucosamine 3-sulfotransferase 1)
- HSP90AB1 (heat shock protein 90 alpha family class B member 1)
- HSPH1 (heat shock protein family H (Hsp110) member 1)
- IDH2 (isocitrate dehydrogenase (NADP(+)) 2)
- IGHM (immunoglobulin heavy constant mu)
- IL6ST (interleukin 6 cytokine family signal transducer)
- JUN (Jun proto-oncogene, AP-1 transcription factor subunit)
- KIAA0753 (KIAA0753)
- LILRA6 (leukocyte immunoglobulin like receptor A6)
- LMF2 (lipase maturation factor 2)
- LRP10 (LDL receptor related protein 10)
- MELK (maternal embryonic leucine zipper kinase)
- MMP1 (matrix metallopeptidase 1)
- MPC1 (mitochondrial pyruvate carrier 1)
- NOX4 (NADPH oxidase 4)
- NRAS (NRAS proto-oncogene, GTPase)
- NTRK2 (neurotrophic receptor tyrosine kinase 2)
- PDIA5 (protein disulfide isomerase family A member 5)
- POLG2 (DNA polymerase gamma 2, accessory subunit)
- PPP1R14B (protein phosphatase 1 regulatory inhibitor subunit 14B)
- RAD50 (RAD50 double strand break repair protein)
- SESN1 (sestrin 1)
- STX4 (syntaxin 4)
- TAF1A (TATA-box binding protein associated factor, RNA polymerase I subunit A)
- TAF7L (TATA-box binding protein associated factor 7 like)
- ZNF586 (zinc finger protein 586)

Gene set: CPC006 A673 6H-quinacrine dihydrochloride dihydrate-10.0
